# Rosiglitazone_NCI-H661

Organism: Homo sapiens
Source: Harmonizome dataset Tahoe Therapeutics Tahoe 100M Perturbation Atlas
Set type: drug perturbation
Association: gene-drug perturbation associations by differential expression of gene following drug perturbation
Measurement: gene expression by RNA-seq

Rosiglitazone perturbation in NCI-H661 cell line (Tahoe Therapeutics)

Increased expression (100):
- HSP90AB1 (heat shock protein 90 alpha family class B member 1)
- VCL (vinculin)
- YWHAE (tyrosine 3-monooxygenase/tryptophan 5-monooxygenase activation protein epsilon)
- MSN (moesin)
- CENPF (centromere protein F)
- ANXA1 (annexin A1)
- HNRNPA1 (heterogeneous nuclear ribonucleoprotein A1)
- ROBO2 (roundabout guidance receptor 2)
- UBR5 (ubiquitin protein ligase E3 component n-recognin 5)
- ABCA1 (ATP binding cassette subfamily A member 1)
- SNX3 (sorting nexin 3)
- PPP3CA (protein phosphatase 3 catalytic subunit alpha)
- PDIA3 (protein disulfide isomerase family A member 3)
- ACTR3 (actin related protein 3)
- MAP4K5 (mitogen-activated protein kinase kinase kinase kinase 5)
- HP1BP3 (heterochromatin protein 1 binding protein 3)
- FAT1 (FAT atypical cadherin 1)
- CKAP2 (cytoskeleton associated protein 2)
- PABPC1 (poly(A) binding protein cytoplasmic 1)
- DDOST (dolichyl-diphosphooligosaccharide--protein glycosyltransferase non-catalytic subunit)
- RPS6KC1 (ribosomal protein S6 kinase C1)
- CFL2 (cofilin 2)
- RPL3 (ribosomal protein L3)
- EFNA5 (ephrin A5)
- CHD1 (chromodomain helicase DNA binding protein 1)
- REV3L (REV3 like, DNA directed polymerase zeta catalytic subunit)
- TRIP11 (thyroid hormone receptor interactor 11)
- LUC7L3 (LUC7 like 3 pre-mRNA splicing factor)
- GOLPH3 (golgi phosphoprotein 3)
- PLEKHF2 (pleckstrin homology and FYVE domain containing 2)
- ZFP36L1 (ZFP36 like 1 zinc finger CCCH-type)
- EPS8 (EGFR pathway substrate 8, signaling adaptor)
- DYRK1A (dual specificity tyrosine phosphorylation regulated kinase 1A)
- AKAP13 (A-kinase anchoring protein 13)
- EIF3E (eukaryotic translation initiation factor 3 subunit E)
- NSRP1 (nuclear speckle splicing regulatory protein 1)
- RNF11 (ring finger protein 11)
- ERBIN (erbb2 interacting protein)
- CEP135 (centrosomal protein 135)
- CAMSAP2 (calmodulin regulated spectrin associated protein family member 2)
- HTATSF1 (HIV-1 Tat specific factor 1)
- ANLN (anillin, actin binding protein)
- LSM14A (LSM14A mRNA processing body assembly factor)
- TSR1 (TSR1 ribosome maturation factor)
- KIF1B (kinesin family member 1B)
- ID2 (inhibitor of DNA binding 2)
- PFN1 (profilin 1)
- DNAJC5 (DnaJ heat shock protein family (Hsp40) member C5)
- PPDPF (pancreatic progenitor cell differentiation and proliferation factor)
- KDM5B (lysine demethylase 5B)
- YWHAH (tyrosine 3-monooxygenase/tryptophan 5-monooxygenase activation protein eta)
- RPS14 (ribosomal protein S14)
- DR1 (down-regulator of transcription 1)
- POTEF (POTE ankyrin domain family member F)
- POSTN (periostin)
- TLK2 (tousled like kinase 2)
- CCNA2 (cyclin A2)
- HECTD4 (HECT domain E3 ubiquitin protein ligase 4)
- MEF2A (myocyte enhancer factor 2A)
- HSP90B1 (heat shock protein 90 beta family member 1)
- NKD1 (NKD inhibitor of Wnt signaling pathway 1)
- SFSWAP (splicing factor SWAP)
- SBNO1 (strawberry notch homolog 1)
- CEP112 (centrosomal protein 112)
- ITGA2 (integrin subunit alpha 2)
- UBA6 (ubiquitin like modifier activating enzyme 6)
- SIK3 (SIK family kinase 3)
- GALNT2 (polypeptide N-acetylgalactosaminyltransferase 2)
- KPNB1 (karyopherin subunit beta 1)
- BRD2 (bromodomain containing 2)
- ARPP19 (cAMP regulated phosphoprotein 19)
- MPP2 (MAGUK p55 scaffold protein 2)
- TOR1AIP2 (torsin 1A interacting protein 2)
- MINK1 (misshapen like kinase 1)
- SEPTIN2 (septin 2)
- SMCHD1 (structural maintenance of chromosomes flexible hinge domain containing 1)
- AGO2 (argonaute RISC catalytic component 2)
- STX5 (syntaxin 5)
- EEIG2 (EEIG family member 2)
- ATP6V1D (ATPase H+ transporting V1 subunit D)
- DHX57 (DExH-box helicase 57)
- ZYX (zyxin)
- PCDH18 (protocadherin 18)
- DIAPH3 (diaphanous related formin 3)
- SKAP2 (src kinase associated phosphoprotein 2)
- PSD3 (pleckstrin and Sec7 domain containing 3)
- PPP6R2 (protein phosphatase 6 regulatory subunit 2)
- ARHGAP11A (Rho GTPase activating protein 11A)
- ZC3H15 (zinc finger CCCH-type containing 15)
- ILRUN (inflammation and lipid regulator with UBA-like and NBR1-like domains)
- PELP1 (proline, glutamate and leucine rich protein 1)
- NMD3 (NMD3 ribosome export adaptor)
- USP14 (ubiquitin specific peptidase 14)
- AGFG1 (ArfGAP with FG repeats 1)
- CAB39 (calcium binding protein 39)
- PALM2AKAP2 (PALM2 and AKAP2 fusion)
- CRISPLD1 (cysteine rich secretory protein LCCL domain containing 1)
- KPNA2 (karyopherin subunit alpha 2)
- RREB1 (ras responsive element binding protein 1)
- STX16 (syntaxin 16)

Decreased expression (100):
TMSB10 IMMP2L COL11A1 HDAC9 HSPA5 GPC3 ADGRL2 ANKRD33B CTNNA2 CDH10 PEG10 VIM RPS16 THBS1 CADM2 ERBB4 ZEB2 PTMA CDH6 SPAG9 RPS27A BACH2 HCN1 BAZ1A AHNAK
JMJD1C NPAS3 ZFAND3 ARL6IP1 HNRNPA2B1 HNRNPL TENM3 SRP54 SLC5A3 PPP1R12A EMP1 SEMA3D FNDC3B LRRC4C HS3ST5 NUCKS1 ITGAV TRIO ANKRD12 ACTG1 LRRN3 SYT1 COL5A2 GNB1 UPP1
TFRC TRPS1 RBM39 GULP1 ROBO1 PCLO PHIP UBC RAPGEF2 SERBP1 MRPS30 MED13L NIPBL RERE RPS8 SUPT5H MYL12B STAU1 CDK6 SLIT2 USP53 RPLP1 SHROOM3 ACTN4 PLPP1
MYO10 TPT1 PPP6R3 PRPF40A NAP1L1 RPL5 FBXO17 UBE2B BRAF RPL37 RAB2A BRMS1L RPL12 B4GALT5 SRGAP1 MAP4 RBMS3 KDM3A NFKBIA HSPA9 TNRC6B CELF1 IGF2R ISG15 APP
